c-Kit-IN-1_MIA PaCa-2
Homo sapiens, Harmonizome dataset Tahoe Therapeutics Tahoe 100M Perturbation Atlas

c-Kit-IN-1 perturbation in MIA PaCa-2 cell line (Tahoe Therapeutics)

Set type: drug perturbation
Association: gene-drug perturbation associations by differential expression of gene following drug perturbation
Measurement: gene expression by RNA-seq

Increased expression (100):
- TXNRD1 (thioredoxin reductase 1)
- GBE1 (1,4-alpha-glucan branching enzyme 1)
- HOOK2 (hook microtubule tethering protein 2)
- ERRFI1 (ERBB receptor feedback inhibitor 1)
- SPAG9 (sperm associated antigen 9)
- GARS1 (glycyl-tRNA synthetase 1)
- UAP1 (UDP-N-acetylglucosamine pyrophosphorylase 1)
- ERO1A (endoplasmic reticulum oxidoreductase 1 alpha)
- EEF2 (eukaryotic translation elongation factor 2)
- PRKDC (protein kinase, DNA-activated, catalytic subunit)
- NAMPT (nicotinamide phosphoribosyltransferase)
- ZFAND3 (zinc finger AN1-type containing 3)
- ANK2 (ankyrin 2)
- RAI1 (retinoic acid induced 1)
- DLG1 (discs large MAGUK scaffold protein 1)
- ATP13A3 (ATPase 13A3)
- NBAS (NBAS subunit of NRZ tethering complex)
- NUP58 (nucleoporin 58)
- EREG (epiregulin)
- IGF2BP3 (insulin like growth factor 2 mRNA binding protein 3)
- KMT2E (lysine methyltransferase 2E (inactive))
- APP (amyloid beta precursor protein)
- ADAM17 (ADAM metallopeptidase domain 17)
- BIRC6 (baculoviral IAP repeat containing 6)
- ASAP1 (ArfGAP with SH3 domain, ankyrin repeat and PH domain 1)
- MGAT5 (alpha-1,6-mannosylglycoprotein 6-beta-N-acetylglucosaminyltransferase)
- KMT2C (lysine methyltransferase 2C)
- NPM1 (nucleophosmin 1)
- BTAF1 (B-TFIID TATA-box binding protein associated factor 1)
- PPP2R2A (protein phosphatase 2 regulatory subunit Balpha)
- USP34 (ubiquitin specific peptidase 34)
- DST (dystonin)
- EZR (ezrin)
- TMEM41B (transmembrane protein 41B)
- CHD7 (chromodomain helicase DNA binding protein 7)
- HSPA9 (heat shock protein family A (Hsp70) member 9)
- LRPPRC (leucine rich pentatricopeptide repeat containing)
- FNIP1 (folliculin interacting protein 1)
- OGT (O-linked N-acetylglucosamine (GlcNAc) transferase)
- TRIP12 (thyroid hormone receptor interactor 12)
- P4HA1 (prolyl 4-hydroxylase subunit alpha 1)
- EEF1A1 (eukaryotic translation elongation factor 1 alpha 1)
- FMNL2 (formin like 2)
- XPO1 (exportin 1)
- RERE (arginine-glutamic acid dipeptide repeats)
- ANKRD11 (ankyrin repeat domain 11)
- TFRC (transferrin receptor)
- POM121 (POM121 transmembrane nucleoporin)
- SMG1 (SMG1 nonsense mediated mRNA decay associated PI3K related kinase)
- PUM1 (pumilio RNA binding family member 1)
- YEATS2 (YEATS domain containing 2)
- MDN1 (midasin AAA ATPase 1)
- SEC24A (SEC24 homolog A, COPII component)
- CLTC (clathrin heavy chain)
- ZEB1 (zinc finger E-box binding homeobox 1)
- IPO7 (importin 7)
- CAPRIN2 (caprin family member 2)
- CHD1 (chromodomain helicase DNA binding protein 1)
- ANXA1 (annexin A1)
- SRRM2 (serine/arginine repetitive matrix 2)
- IARS1 (isoleucyl-tRNA synthetase 1)
- GMDS (GDP-mannose 4,6-dehydratase)
- PRRC2C (proline rich coiled-coil 2C)
- RTN4 (reticulon 4)
- COG5 (component of oligomeric golgi complex 5)
- SFPQ (splicing factor proline and glutamine rich)
- PABPC1 (poly(A) binding protein cytoplasmic 1)
- AHCTF1 (AT-hook containing transcription factor 1)
- OLA1 (Obg like ATPase 1)
- JMJD1C (jumonji domain containing 1C)
- PUM2 (pumilio RNA binding family member 2)
- MEMO1 (mediator of cell motility 1)
- ECPAS (Ecm29 proteasome adaptor and scaffold)
- KPNA4 (karyopherin subunit alpha 4)
- MACF1 (microtubule actin crosslinking factor 1)
- FAR1 (fatty acyl-CoA reductase 1)
- DYRK1A (dual specificity tyrosine phosphorylation regulated kinase 1A)
- MARK3 (microtubule affinity regulating kinase 3)
- MIB1 (MIB E3 ubiquitin protein ligase 1)
- SLC4A7 (solute carrier family 4 member 7)
- AFF4 (ALF transcription elongation factor 4)
- NCKAP1 (NCK associated protein 1)
- WDR43 (WD repeat domain 43)
- TNFRSF10B (TNF receptor superfamily member 10b)
- ANLN (anillin, actin binding protein)
- HNRNPA2B1 (heterogeneous nuclear ribonucleoprotein A2/B1)
- ADAM9 (ADAM metallopeptidase domain 9)
- CKAP5 (cytoskeleton associated protein 5)
- GPHN (gephyrin)
- KCMF1 (potassium channel modulatory factor 1)
- PTPN12 (protein tyrosine phosphatase non-receptor type 12)
- EGLN1 (egl-9 family hypoxia inducible factor 1)
- EPRS1 (glutamyl-prolyl-tRNA synthetase 1)
- TNPO1 (transportin 1)
- SCD (stearoyl-CoA desaturase)
- CEP170 (centrosomal protein 170)
- ESYT2 (extended synaptotagmin 2)
- HNRNPU (heterogeneous nuclear ribonucleoprotein U)
- KDM3A (lysine demethylase 3A)
- SPIRE1 (spire type actin nucleation factor 1)

Decreased expression (100):
GAPDH, TP63, RPS6, RPS8, CD44, RPS12, RPL37A, SEMA3A, CADM2, RPL12, RPL31, RPL35A, FTL, RPL26, HLA-B, RAD51B, PTMA, RPS19, RPLP2, MT2A, TPT1, RPS3, PSD3, RPS23, IMMP2L,
RPS29, RPL36, RIGI, RPS27A, TMSB10, RPS13, RPS27, RPL23, SERPINE1, RPL38, RPL11, RPL28, SP100, CFAP299, RPS10, RPL19, RPS17, RPL13A, RPL35, DPH6, IL1RAPL1, PRELID2, IFI6, RACK1, STAT1,
RPLP1, PARP14, RNF213, RPS25, ACTG1, RPS24, RPS21, RPS14, RPL37, EHBP1, HSP90AA1, ZDHHC14, RPL36A, PLSCR1, NT5E, RPL27, RPL8, NEK10, DDX60L, VCL, RPS20, NFAT5, PDE10A, RPS15, RPL34,
IFIH1, EIF2AK2, RPS11, VIM, ZC3HAV1, PMP22, RPL9, DPYD, B2M, HLA-A, RPLP0, RPS2, EXOC4, TNS3, SEMA3C, BICD1, RPL18, RPL27A, RPS5, RASSF8, TPI1, IFIT3, TRIM56, DNAH14, RPL7A
